Gene list: CPC003 PC3 24H-BRD-K10705233-10.0
Species: Homo sapiens
Database: Enrichr library LINCS L1000 Chem Pert
Set type: genes differentially expressed after treatment with a drug or compound
Resource: https://clue.io/

Up-regulated or higher (19):
HNRNPH3, AQP1, BTG2, HDGFL3, CEBPD, ADRA1A, CEP135, GYS1, ATF1, CCND1, ATXN10, SHC1, GNL3L, DBP, ATP2B1, BLCAP, VAV3, IL16, CTRB2

Down-regulated or lower (12):
APOBR, BTD, CILP, DICER1, IL12A, IQCH, NRIP2, NRIP3, OXA1L, PPID, PPP1CA, PTPN13
